Gene list: fulvestrant-6872
Species: Homo sapiens
Database: Harmonizome dataset CMAP Signatures of Differentially Expressed Genes for Small Molecules
Set type: small molecule perturbation
Association: gene-small molecule associations by differential expression of gene following small molecule perturbation
Measurement: gene expression by microarray

Increased expression (98):
- AAK1 (AP2 associated kinase 1)
- AKR1C1 (aldo-keto reductase family 1 member C1)
- APP (amyloid beta precursor protein)
- ARL15 (ARF like GTPase 15)
- ASAP3 (ArfGAP with SH3 domain, ankyrin repeat and PH domain 3)
- ATF6B (activating transcription factor 6 beta)
- ATP11A (ATPase phospholipid transporting 11A)
- AURKA (aurora kinase A)
- BBS9 (Bardet-Biedl syndrome 9)
- BCL2L10 (BCL2 like 10)
- BTBD7 (BTB domain containing 7)
- BTG2 (BTG anti-proliferation factor 2)
- C14orf132 (chromosome 14 open reading frame 132)
- C22orf46P (chromosome 22 open reading frame 46, pseudogene)
- CAMKMT (calmodulin-lysine N-methyltransferase)
- CCPG1 (cell cycle progression 1)
- CNIH3 (cornichon family AMPA receptor auxiliary protein 3)
- CRY2 (cryptochrome circadian regulator 2)
- CTBS (chitobiase)
- CXCR4 (C-X-C motif chemokine receptor 4)
- CYP1A1 (cytochrome P450 family 1 subfamily A member 1)
- EGLN3 (egl-9 family hypoxia inducible factor 3)
- EHD2 (EH domain containing 2)
- FAIM2 (Fas apoptotic inhibitory molecule 2)
- FAM149B1 (family with sequence similarity 149 member B1)
- FBXL8 (F-box and leucine rich repeat protein 8)
- FGD1 (FYVE, RhoGEF and PH domain containing 1)
- FKBP10 (FKBP prolyl isomerase 10)
- FRAS1 (Fraser extracellular matrix complex subunit 1)
- GABRB2 (gamma-aminobutyric acid type A receptor subunit beta2)
- GABRR2 (gamma-aminobutyric acid type A receptor subunit rho2)
- GALNT12 (polypeptide N-acetylgalactosaminyltransferase 12)
- GLUD2 (glutamate dehydrogenase 2)
- GMPR (guanosine monophosphate reductase)
- GPER1 (G protein-coupled estrogen receptor 1)
- HDAC7 (histone deacetylase 7)
- HSPA1L (heat shock protein family A (Hsp70) member 1 like)
- HTR4 (5-hydroxytryptamine receptor 4)
- IFT74 (intraflagellar transport 74)
- IL11 (interleukin 11)
- IL1R1 (interleukin 1 receptor type 1)
- INPP4A (inositol polyphosphate-4-phosphatase type I A)
- IQCC (IQ motif containing C)
- KCNJ8 (potassium inwardly rectifying channel subfamily J member 8)
- KCNK12 (potassium two pore domain channel subfamily K member 12)
- LEPR (leptin receptor)
- LIMK1 (LIM domain kinase 1)
- LMNA (lamin A/C)
- LYN (LYN proto-oncogene, Src family tyrosine kinase)
- MAL (mal, T cell differentiation protein (MAL blood group))
- MAPK8IP2 (mitogen-activated protein kinase 8 interacting protein 2)
- MINDY3 (MINDY lysine 48 deubiquitinase 3)
- MRPS12 (mitochondrial ribosomal protein S12)
- MST1 (macrophage stimulating 1)
- MTERF4 (mitochondrial transcription termination factor 4)
- MUC3A (mucin 3A, cell surface associated)
- MXD4 (MAX dimerization protein 4)
- NDUFA5 (NADH:ubiquinone oxidoreductase subunit A5)
- NF1 (neurofibromin 1)
- NF2 (NF2, moesin-ezrin-radixin like (MERLIN) tumor suppressor)
- NKX3-2 (NK3 homeobox 2)
- NOP16 (NOP16 nucleolar protein)
- NRF1 (nuclear respiratory factor 1)
- OR2B6 (olfactory receptor family 2 subfamily B member 6)
- PGGHG (protein-glucosylgalactosylhydroxylysine glucosidase)
- PLEKHA6 (pleckstrin homology domain containing A6)
- PLPP3 (phospholipid phosphatase 3)
- PLXNA3 (plexin A3)
- PSG4 (pregnancy specific beta-1-glycoprotein 4)
- PTCRA (pre T cell antigen receptor alpha)
- RABGAP1L (RAB GTPase activating protein 1 like)
- RBM34 (RNA binding motif protein 34)
- RNASEL (ribonuclease L)
- RPL23AP32 (ribosomal protein L23a pseudogene 32)
- RTN2 (reticulon 2)
- SH3BP2 (SH3 domain binding protein 2)
- SLC1A4 (solute carrier family 1 member 4)
- SLCO4C1 (solute carrier organic anion transporter family member 4C1)
- SPAM1 (sperm adhesion molecule 1)
- SPON2 (spondin 2)
- SSPN (sarcospan)
- STON1 (stonin 1)
- STX7 (syntaxin 7)
- TCP10L (t-complex 10 like)
- TCTN2 (tectonic family member 2)
- TMEM63A (transmembrane protein 63A)
- TNFRSF11B (TNF receptor superfamily member 11b)
- TP53I11 (tumor protein p53 inducible protein 11)
- TSC2 (TSC complex subunit 2)
- TSPYL2 (TSPY like 2)
- USP5 (ubiquitin specific peptidase 5)
- VPS33A (VPS33A core subunit of CORVET and HOPS complexes)
- WAS (WASP actin nucleation promoting factor)
- WDTC1 (WD and tetratricopeptide repeats 1)
- YPEL1 (yippee like 1)
- ZBED4 (zinc finger BED-type containing 4)
- ZMYM6 (zinc finger MYM-type containing 6)
- ZNF358 (zinc finger protein 358)

Decreased expression (100):
CIDEC, APH1A, ZNF665, LIG4, TRIM21, TRIM25, MTNAP1, R3HCC1L, A4GALT, POLR2J2, ELP6, LRIG1, TEX14, GAMT, NPY1R, TAF13, RHOBTB1, SGK1, MUC6, C8orf44, INCENP, CUZD1, CEP72, SGPP1, LRRC17,
H1-3, ARHGEF26, TMPRSS3, GNA13, NEAT1, NPY5R, LMNB1, ATAD5, PSENEN, QPCTL, FLJ11710, BAX, FJX1, GATA4, MED15, HIRA, SPAG7, KCNK15, CXCL12, PIM1, REM1, ATG16L1, MYC, FOXRED2, SIAH2,
POLR3D, SCG2, STC2, TOMM22, NRSN2, FAM86C1P, ZNF701, ZFP69B, ADAM15, NPIPB3, KCNF1, GSTCD, DGAT1, DDX31, EGR3, CNR2, RRS1, PMAIP1, ARC, PIP5K1A, CLGN, AP1S1, SERPINA5, RAB23, CORT,
EMSY, ZBTB44, C19orf73, METTL8, DNMT3A, FLT4, IER3, RASGRP1, GATC, GTF2I, MPPED2, COPZ2, ONECUT2, ITGA10, KCNMB4, BCL9, STK16, LSM14B, KLHL21, GTF3C4, ZNF365, HSPB8, S100A9, TSKU, PPP4R3B
